Organism: Rattus norvegicus
Source: Enrichr library Drug Perturbations from GEO
Set type: genes differentially expressed after treatment with a drug or compound
Resource: http://www.ncbi.nlm.nih.gov/geo/

Up-regulated or higher (292):
C3, Fez1, C1qa, Pja2, Ndrg4, Ggnbp2, Ppia, Calb1, Mapk3, Nptn, Syt1, Gria2, Akr1a1, Cst3, Sh3bgrl, Sub1, Dnm1, Pebp1, Aplp2, Atp6v1b2, Cracd, Ndufb1, Arl2bp, Cd74, Kifbp,
Gria1, Pls3, 9330159F19Rikl, Uqcrc2, Ptk2b, Tmem14a, Slc24a2, Dynll2, Fbxo11, Hspa8, Rab21, Alg11, Arrdc2, Tecr, Actg1, Crym, Eif3g, Uba1, Lrrc4c, Pdpk1, Ubb, Atp6v0e2, Acad9, Chchd2, Cfl1,
Gda, Prdx1, Tspan2, Ddit4, Nap1l5, Usp9x, mt-Cytb, Dpysl2, Rpl18a, C1qb, mt-Nd2, Ndufb11, Ndufs7, Nsf, Ube2f, Ldha, Eno1, LOC257642, Stmn3, Gnao1, Tomm70, Htr2c, Ddt, RT1-Db1, Nedd4,
Crim1, Vps41, Rbm42, Coxfa4, Tspyl4, Wdr1, Cops6, Pou3f1, Nnat, Dynll1, Map4k3, Psmb1, Npc2, Morf4l2, Bcas2, Vta1, Npy, Rnaset2, Herpud1, Eif3i, Cltc, Set, Timp2, Mmd, Focad,
Rraga, Schip1, Opalin, LOC100912222, Vamp2, Zcchc18, Wdr77, Tpi1, Cox7b, Klhl2, Rps16, Snap25, Satb1, LOC501091, Atp1b1, Stmn2, Prdx3, Cited2, Ndufb4, Kat7, Plppr4, Prdx5, Cox6c, Syp, Lynx1,
Mycbp2, Cdc42ep2, Tubb2a, mt-Nd3, Atp5f1d, Maged1, Fip1l1, Rcn2, Gpi, Oxr1, Sirt2, Rb1, Nbea, Asah1, Mgst3, Ndufa3, Syngr3, Mlc1, Gnb1, mt-Nd1, Ccn3, Actb, App, Map1a, Ckb,
Snx10, Slc25a5, Nrgn, Tsg101, C1galt1c1, Cpne7, Rps15a, Bltp1, Atp5me, Rnasek, RT1-Bb, Rgs4, Elof1, Atrnl1, Bmerb1, Synj1, Rpl41, Tmem176a, Zbtb45, Ndn, Reep5, mt-Co1, Sec23a, Lrp1, Vdac1,
Gas7, Pfn1, Mrpl41, Chst1, Ndufs3, Fam241b, Otub1, Cd9, Sst, Rab5if, Bcl6, Uqcrfs1, Itm2c, Gapdh, Syt5, Opcml, Trim8, Cyc1, Tmsb10, Timm8b, Atp6v1d, Kcmf1, Snx3, Fabp5, Tnk2,
Ids, Cd200, Disp2, Rpl11, Ywhaq, Ubqln1, Rapgef5, Got2, Ywhah, Npdc1, Mt2, Ndufa10, Trio, Eif3e, Cycs, Slc6a15, Serpini1, Prnp, Dynlrb1, Snca, Atxn10, Cpeb4, Matr3, Abi2, Nfkbia,
Rpl35, Tspan14, Morf4l1, Cul4a, Gabrb1, Rhob, Rpl12, Arhgdig, Ctxn1, Rabepk, Rab3a, LOC679885, Bcat1, Cops9, Stmn1, Atp6v1a, Psmb6, Vps35, Gstt3, Acsl6, Sumo1, RT1-Da, LOC683751, Acadsb, Prkaca,
mt-Co2, Plac8, Scg5, Slc17a6, Dync1h1, Oaz1, Mink1, LOC100910973, Mrps6, Hprt1, M6pr, Cep20, Ubc, Itm2b, Kcnab1, Tpt1, Zfp637, Nefh, Rchy1, Flot1, Stmn4, Skp1, Neurod6, Qki, Usp14,
Uchl1, Sgk1, Fcer1g, Ndufb6, Arf1, Ttr, Zwint, Maz, Kcna2, C4a, Plp1, LOC363306, Caly, Iscu, Zdhhc9, Hspa4, LOC100360056

Down-regulated or lower (308):
Aco2, Acot7, Adgrb2, Aldoa, Ankrd27, Anxa11, Anxa5, Ap2m1, Apoe, Araf, Arfip2, Arl15, Arl3, Arpc3, Atp1a2, Atp1b2, Atp1b3, Atp5pb, Bag5, Bcas1, Bex2, Bhlhe22, Bhlhe41, Brsk1, Bsg,
Btg3, Grcc10, Calcoco1, Camk2a, Camk2b, Ccdc30, Ccni, Cd59b, Cd63, Cd81, Cdc40, Cdc42, Cdo1, Celf5, Cend1, Chchd10, Chga, Chgb, Chmp5, Chn1, Cisd1, Cldn10, Clta, Cmpk1, Coa5,
Comt, Cox4i1, Cox7a2, Cox7c, Cpe, Cplx2, Cstf2t, Ctss, Cttnbp2, Cyp46a1, Dbndd2, Dctn3, Ddost, Ddx24, Ddx5, Dhx9, Dld, Dock4, Edf1, Eef1b2, Eif2s3y, Eif4a2, Eif4g3, Eif5a, Elob,
Esd, Etfb, Fabp7, Fam107a, Fgf13, Fkbp2, Foxg1, Ftl1, Fus, Gaa, Gabarapl1, Gabrg2, Gdi1, Gfap, Glo1, Glud1, Glyr1, Gpm6a, Gpm6b, Gria3, Grina, Gsta1, Gstm7, Gsto1, HBA1,
Hbb-b1, Hgs, Hmgcs1, Hmgn2, Hmgn3, Hnrnph3, Hpca, Hsp90b1, Hspa13, Ildr2, Iqub, Itfg1, Itih3, Jph3, Klhl7, Laptm4a, Letm1, Hbbl1, LOC100360491, LOC100912093, Ube3al1, LOC100912446, LOC100912727, Kiaa1191, Cfap20dc,
Ak5, C17h6orf62-ps1, Shfl, Rpl37a-ps12, Rps2-ps42, Maob, Map2k1, Mat2b, Mex3b, Arxes1, Mmd2, Mobp, Mocs2, Mrfap1, Mrps25, Myl12b, Nadk2, Napa, Ndrg2, Ndufc2, Nedd8, Nek7, Nell2, Nme2, Nop10,
Npas2, Nptx1, Nrsn1, Nub1, Nucleolin, Oaf, Ociad1, Olfm1, Omg, Pcdh10, Pcdhga1, Pcp4, Pdap1, Pdia3, Pdia6, Pgbd5, Pgk1, Phactr1, Phyhip, Pin1, Plagl1, Plcg1, Plekhb1, Pomp, Ppp1ca,
Ppp1cc, Ppp1r11, Ppp3ca, Prdx6, Prkcg, Prkcz, Prpf19, Prune2, Psma7, Psmc5, Ptges3, Ptgs2, Ptp4a1, Ptpn11, Ptpru, Ptprz1, Qdpr, Rab40b, Rab5c, Rasgrf1, Rbbp7, Rbm3, Rbm39, Rell2, Resp18,
Prxl2a, Cracdl, Fmnl2, C18h18orf32, Bola2, Rgs10, Rimbp2, Rnf13, Rnf44, Rpl13a, Rpl19, Rpl21, Rpl22, Rpl23, Rpl23a, Rpl26, Rpl27, Rpl29, Rpl30, Rpl31, Rpl34, Rpl36a, Rpl36al1, Rpl37, Rpl38,
Rpl5, Rpl7a, Rpl9, Rps12, Rps15, Rps18, Rps19, Rps2, Rps21, Rps24, Rps25, Rps26, Rps27a, Rps3, Rps3a, Rps5, Rps6, Rps7, Rps8, Rpsa, Rtn1, S100a13, S100b, Sat1, Scn1b,
Scn3b, Scp2, Scpep1, Sec61a2, Selenom, Septin5, Serbp1, Serpine2, Sf3b6, Slc17a7, Slc22a17, Slc30a3, Slc38a10, Slc3a2, Snn, Snrpel1, Snrpn, Sod1, Sptbn2, Swap70, Taf9b, Tagln3, Tbca, Tcp1, Tcp11l2,
Tent4b, Tfg, Tma7, Tmem130, Tmem185b, Tmem50a, Tmem59, Tmsb4x, Tmt1a, Tnik, Tomm20, Tp53bp2, Trappc2, Trappc3, Tsc2, Tspyl1, Tstd3, Tuba8, Tusc3, Txn1, Ube2v2, Ugp2, Uqcr11, Uqcrb, Vdac3,
Vgf, Vmp1, Wasf1, Wdr13, Xpnpep1, Ypel4, Ywhag, ZH16

Set: pioglitazone DB01132 rat GSE20219 sample 2794
Study: GSE20219
